Silenced gene: BRD7
Species: Homo sapiens
Database: CM4AI KOLF21J CRISPRi Gene Perturbation Atlas, Harmonizome

Up-regulated genes (197):
AQP4, FAM9B, TMEM271, RNF207, TREH, DISC1, TMEM266, CCR6, SLC2A5, CD19, TMEM45B, SERPINA11, CCL5, ACCSL, RSPO3, TMEM276-ZFTRAF1, MUCL1, CLDN9, GIMAP8, SLX1B, ZG16, FAM221B, CREB3L3, EFNA4, CSRNP1,
OR52H1, FGR, TBC1D10C, S100G, TMPRSS11D, PLCZ1, HTRA1, LHX6, CHODL, CTNNBL1, REN, ADAM7, WNT9B, ELFN2, EVPL, SLC35D3, UNC45B, ZAR1L, C5orf46, CACNA1H, TDRD10, CROCC2, CATSPERD, TMEM275, KAZALD1,
FBXL8, PSTPIP2, ATPAF2, DRC5, CD160, TMEM179, GJB5, EFCC1, CGB7, CXorf58, SLC30A5, CTAGE4, GNAT3, TCERG1L, RAD23B, ISL1, CCDC47, C3orf22, MRPL14, CIROP, FAM90A11, UGT8, GEMIN8, UCP1, KIF14,
ZNF316, ROBO4, ZNF865, OLAH, FOXN2, IRX4, TSPAN10, OXT, GPR55, NRAP, DHRS9, MAGEC3, POLE4, RINL, IZUMO4, RGS4, WDR49, FOXD1, ORAI2, TCF21, CD300LG, BBLN, SLC22A10, KCNJ8, SKI,
TESPA1, MFAP5, NKX3-1, TNFRSF9, SLC22A9, OR10R2, SMIM18, RUNX1, ZBTB1, OTUD6A, SEPTIN6, DRD2, AGAP2, FAM187B, PEAK3, TSPAN1, TLR6, SLC9C2, SLC22A1, MS4A18, TMEM72, MYH15, PTPN22, TAS1R1, HBG2,
ADAM29, C1QL3, MRFAP1L1, SMIM19, OR11H4, SLFN12L, SMIM31, NIBAN3, SLC35G5, HNF1B, OR10A3, GBX2, MEIG1, HNF4A, KCNA1, BNIP5, DIPK2B, TRIM15, RAB3D, CD38, PIGT, ZNF771, TMOD4, IL40, RRP1,
SRRM3, HAUS4, TMEM52B, REG4, MYH13, CFHR4, ALDOB, THRA, TPRX1, DEFB131B, THPO, AQP6, MZB1, MOG, FOXB2, RNF19B, SLC28A3, CYSLTR1, GSTA2, STIM1, ZIC4, MAP3K7CL, AHSG, RGS20, CST1,
BFSP2, GJB3, LOC124906892, CTSF, TRPC5OS, OR14K1, BAHCC1, H2BC3, GFI1, GPR37L1, SCG2, KLLN, POTEI, XAF1, ABCC9, EIF4E, ZNF766, RILP, MOBP, SAMD11, H2AC1, SLCO1C1
